Gene set: BRD-K57282030_JW-7-24-1_LNCAP_3_h_3.33_um
Species: Homo sapiens
Database: Harmonizome dataset LINCS L1000 CMAP Signatures of Differentially Expressed Genes for Small Molecules
Set type: small molecule perturbation
Association: gene-small molecule associations by differential expression of gene following small molecule perturbation
Measurement: gene expression by L1000 assay

Increased expression (41):
- CAPN1 (calpain 1)
- PTPN13 (protein tyrosine phosphatase non-receptor type 13)
- CRYAB (crystallin alpha B)
- CDKN1B (cyclin dependent kinase inhibitor 1B)
- SETBP1 (SET binding protein 1)
- NRIP1 (nuclear receptor interacting protein 1)
- NPC1 (NPC intracellular cholesterol transporter 1)
- PERP (p53 apoptosis effector related to PMP22)
- GLUL (glutamate-ammonia ligase)
- APOA2 (apolipoprotein A2)
- DDX3Y (DEAD-box helicase 3 Y-linked)
- TXNIP (thioredoxin interacting protein)
- DLK1 (delta like non-canonical Notch ligand 1)
- CPVL (carboxypeptidase vitellogenic like)
- GPC3 (glypican 3)
- CD9 (CD9 molecule)
- LPIN1 (lipin 1)
- CLU (clusterin)
- CST3 (cystatin C)
- FOXC1 (forkhead box C1)
- CDKN2A (cyclin dependent kinase inhibitor 2A)
- MT1X (metallothionein 1X)
- GOLGA8A (golgin A8 family member A)
- EIF1AY (eukaryotic translation initiation factor 1A Y-linked)
- PLAGL1 (PLAG1 like zinc finger 1)
- TF (transferrin)
- SELENOP (selenoprotein P)
- RRAGD (Ras related GTP binding D)
- S100A9 (S100 calcium binding protein A9)
- SORL1 (sortilin related receptor 1)
- SCGB2A2 (secretoglobin family 2A member 2)
- TFPI (tissue factor pathway inhibitor)
- 1060P11.3
- INSIG1 (insulin induced gene 1)
- HP (haptoglobin)
- COQ8A (coenzyme Q8A)
- FGF13 (fibroblast growth factor 13)
- JAG1 (jagged canonical Notch ligand 1)
- TPSB2 (tryptase beta 2)
- ZNF91 (zinc finger protein 91)
- SCYL3 (SCY1 like pseudokinase 3)

Decreased expression (40):
- TST (thiosulfate sulfurtransferase)
- PHLDA2 (pleckstrin homology like domain family A member 2)
- MMP11 (matrix metallopeptidase 11)
- GBP1 (guanylate binding protein 1)
- GIMAP4 (GTPase, IMAP family member 4)
- ASS1 (argininosuccinate synthase 1)
- ANXA3 (annexin A3)
- BASP1 (brain abundant membrane attached signal protein 1)
- MSLN (mesothelin)
- SERPINB2 (serpin family B member 2)
- SST (somatostatin)
- AREG (amphiregulin)
- PALLD (palladin, cytoskeletal associated protein)
- MMP12 (matrix metallopeptidase 12)
- KLK11 (kallikrein related peptidase 11)
- IL32 (interleukin 32)
- KLK10 (kallikrein related peptidase 10)
- IGFBP2 (insulin like growth factor binding protein 2)
- NNMT (nicotinamide N-methyltransferase)
- MAT2A (methionine adenosyltransferase 2A)
- PTGER4 (prostaglandin E receptor 4)
- RHOBTB3 (Rho related BTB domain containing 3)
- HOXB7 (homeobox B7)
- MSMB (microseminoprotein beta)
- DDIT4 (DNA damage inducible transcript 4)
- CAMK2N1 (calcium/calmodulin dependent protein kinase II inhibitor 1)
- IRF8 (interferon regulatory factor 8)
- MYH10 (myosin heavy chain 10)
- SRGN (serglycin)
- STAT1 (signal transducer and activator of transcription 1)
- SNAP25 (synaptosome associated protein 25)
- FOLR1 (folate receptor alpha)
- CHAC1 (ChaC glutathione specific gamma-glutamylcyclotransferase 1)
- PRSS3 (serine protease 3)
- CD40 (CD40 molecule)
- RRS1 (regulator of ribosome synthesis 1)
- CXCL10 (C-X-C motif chemokine ligand 10)
- FEZ1 (fasciculation and elongation protein zeta 1)
- HPGD (15-hydroxyprostaglandin dehydrogenase)
- ID1 (inhibitor of DNA binding 1)
